Organism: Homo sapiens
Source: Enrichr library LINCS L1000 Chem Pert
Set type: genes differentially expressed after treatment with a drug or compound
Resource: https://clue.io/

Up-regulated or higher (108):
- ADAMTS7 (ADAM metallopeptidase with thrombospondin type 1 motif 7)
- CNTN1 (contactin 1)
- ASRGL1 (asparaginase and isoaspartyl peptidase 1)
- TAF1A (TATA-box binding protein associated factor, RNA polymerase I subunit A)
- RFPL2 (ret finger protein like 2)
- CRKL (CRK like proto-oncogene, adaptor protein)
- HMX1 (H6 family homeobox 1)
- CCL25 (C-C motif chemokine ligand 25)
- NREP (neuronal regeneration related protein)
- PNP (purine nucleoside phosphorylase)
- CSNK1G1 (casein kinase 1 gamma 1)
- HOXD1 (homeobox D1)
- RAD50 (RAD50 double strand break repair protein)
- BID (BH3 interacting domain death agonist)
- HNF4G (hepatocyte nuclear factor 4 gamma)
- EPB41L2 (erythrocyte membrane protein band 4.1 like 2)
- CASP6 (caspase 6)
- UBE2C (ubiquitin conjugating enzyme E2 C)
- RFC2 (replication factor C subunit 2)
- GABRB2 (gamma-aminobutyric acid type A receptor subunit beta2)
- HSD17B11 (hydroxysteroid 17-beta dehydrogenase 11)
- CIAO3 (cytosolic iron-sulfur assembly component 3)
- ADH5 (alcohol dehydrogenase 5 (class III), chi polypeptide)
- TRPM3 (transient receptor potential cation channel subfamily M member 3)
- ASMTL (acetylserotonin O-methyltransferase like)
- ZMIZ1 (zinc finger MIZ-type containing 1)
- HSP90B1 (heat shock protein 90 beta family member 1)
- SORBS3 (sorbin and SH3 domain containing 3)
- SLC35A1 (solute carrier family 35 member A1)
- ARG2 (arginase 2)
- CEP104 (centrosomal protein 104)
- PLXDC1 (plexin domain containing 1)
- PTK2B (protein tyrosine kinase 2 beta)
- FN1 (fibronectin 1)
- MNAT1 (MNAT1 component of CDK activating kinase)
- LRRC15 (leucine rich repeat containing 15)
- APOE (apolipoprotein E)
- NQO2 (N-ribosyldihydronicotinamide:quinone dehydrogenase 2)
- FBXL12 (F-box and leucine rich repeat protein 12)
- NR1I2 (nuclear receptor subfamily 1 group I member 2)
- CALM3 (calmodulin 3)
- JPT2 (Jupiter microtubule associated homolog 2)
- PWP1 (PWP1 homolog, endonuclein)
- KERA (keratocan)
- CALU (calumenin)
- C5 (complement C5)
- ACTL8 (actin like 8)
- GPR22 (G protein-coupled receptor 22)
- SYTL2 (synaptotagmin like 2)
- ANAPC5 (anaphase promoting complex subunit 5)
- ANKRD10 (ankyrin repeat domain 10)
- ZNF586 (zinc finger protein 586)
- UBQLN2 (ubiquilin 2)
- JUN (Jun proto-oncogene, AP-1 transcription factor subunit)
- PHGDH (phosphoglycerate dehydrogenase)
- ITPR1 (inositol 1,4,5-trisphosphate receptor type 1)
- PHKB (phosphorylase kinase regulatory subunit beta)
- DDX19A (DEAD-box helicase 19A)
- GADD45A (growth arrest and DNA damage inducible alpha)
- IKBKB (inhibitor of nuclear factor kappa B kinase subunit beta)
- ARF6 (ARF GTPase 6)
- DICER1 (dicer 1, ribonuclease III)
- IDS (iduronate 2-sulfatase)
- REG1CP (regenerating family member 1 gamma, pseudogene)
- ANGPTL2 (angiopoietin like 2)
- GALNT11 (polypeptide N-acetylgalactosaminyltransferase 11)
- GABRB3 (gamma-aminobutyric acid type A receptor subunit beta3)
- SYK (spleen associated tyrosine kinase)
- HEMK1 (HemK methyltransferase 1, mitochondrial release factors N(5)-glutamine)
- EPOR (erythropoietin receptor)
- KYAT3 (kynurenine aminotransferase 3)
- ACTL7B (actin like 7B)
- GRM7 (glutamate metabotropic receptor 7)
- ANKRD17 (ankyrin repeat domain 17)
- HTATSF1 (HIV-1 Tat specific factor 1)
- DSG2 (desmoglein 2)
- OPLAH (5-oxoprolinase, ATP-hydrolysing)
- MELK (maternal embryonic leucine zipper kinase)
- EMC7 (ER membrane protein complex subunit 7)
- ABCA5 (ATP binding cassette subfamily A member 5)
- ARID5B (AT-rich interaction domain 5B)
- PKP3 (plakophilin 3)
- BIRC5 (baculoviral IAP repeat containing 5)
- HSPH1 (heat shock protein family H (Hsp110) member 1)
- SPPL2B (signal peptide peptidase like 2B)
- KIF5C (kinesin family member 5C)
- EPHA3 (EPH receptor A3)
- CDH15 (cadherin 15)
- CD44 (CD44 molecule (IN blood group))
- BSPRY (B-box and SPRY domain containing)
- NFIB (nuclear factor I B)
- PLXNA1 (plexin A1)
- ESR1 (estrogen receptor 1)
- HOMER2 (homer scaffold protein 2)
- TBC1D31 (TBC1 domain family member 31)
- NPM1 (nucleophosmin 1)
- AQP1 (aquaporin 1 (Colton blood group))
- TMCO1 (transmembrane and coiled-coil domains 1)
- GTPBP1 (GTP binding protein 1)
- CCR9 (C-C motif chemokine receptor 9)
- IGHM (immunoglobulin heavy constant mu)
- ACKR4 (atypical chemokine receptor 4)
- EN1 (engrailed homeobox 1)
- FOXC2 (forkhead box C2)
- GALNS (galactosamine (N-acetyl)-6-sulfatase)
- GK2 (glycerol kinase 2)
- DCTD (dCMP deaminase)
- AP2S1 (adaptor related protein complex 2 subunit sigma 1)

Down-regulated or lower (67):
- H4C4 (H4 clustered histone 4)
- TNFRSF21 (TNF receptor superfamily member 21)
- AFF1 (ALF transcription elongation factor 1)
- IL16 (interleukin 16)
- WSB1 (WD repeat and SOCS box containing 1)
- OR7C1 (olfactory receptor family 7 subfamily C member 1)
- ADRB3 (adrenoceptor beta 3)
- ALDH3B1 (aldehyde dehydrogenase 3 family member B1)
- TAFAZZIN (tafazzin, phospholipid-lysophospholipid transacylase)
- GABRR2 (gamma-aminobutyric acid type A receptor subunit rho2)
- DTX2 (deltex E3 ubiquitin ligase 2)
- PUF60 (poly(U) binding splicing factor 60)
- G6PC2 (glucose-6-phosphatase catalytic subunit 2)
- CASP10 (caspase 10)
- DYNC1LI2 (dynein cytoplasmic 1 light intermediate chain 2)
- CR2 (complement C3d receptor 2)
- ATP2B1 (ATPase plasma membrane Ca2+ transporting 1)
- NUDT7 (nudix hydrolase 7)
- FEV (FEV transcription factor, ETS family member)
- NAV2 (neuron navigator 2)
- CPNE6 (copine 6)
- NR2E3 (nuclear receptor subfamily 2 group E member 3)
- SLC26A1 (solute carrier family 26 member 1)
- DAPK1 (death associated protein kinase 1)
- ASB8 (ankyrin repeat and SOCS box containing 8)
- PLEKHH3 (pleckstrin homology, MyTH4 and FERM domain containing H3)
- PLSCR1 (phospholipid scramblase 1)
- LPGAT1 (lysophosphatidylglycerol acyltransferase 1)
- LINC01565 (long independently transcribed non-coding RNA 1565)
- AKAP13 (A-kinase anchoring protein 13)
- RAB5A (RAB5A, member RAS oncogene family)
- NPR2 (natriuretic peptide receptor 2)
- ADAR (adenosine deaminase RNA specific)
- POP4 (POP4 ribonuclease P/MRP subunit)
- INTS3 (integrator complex subunit 3)
- MAPKBP1 (mitogen-activated protein kinase binding protein 1)
- LAMB4 (laminin subunit beta 4)
- ABHD2 (abhydrolase domain containing 2, acylglycerol lipase)
- CTSL (cathepsin L)
- RAB21 (RAB21, member RAS oncogene family)
- C14orf93 (chromosome 14 open reading frame 93)
- ASAP2 (ArfGAP with SH3 domain, ankyrin repeat and PH domain 2)
- PVR (PVR cell adhesion molecule)
- DYNLL1 (dynein light chain LC8-type 1)
- PSMB4 (proteasome 20S subunit beta 4)
- BBLN (bublin coiled coil protein)
- ALOX5AP (arachidonate 5-lipoxygenase activating protein)
- BPIFA1 (BPI fold containing family A member 1)
- ZNF132 (zinc finger protein 132)
- CYP1A2 (cytochrome P450 family 1 subfamily A member 2)
- TMEM258 (transmembrane protein 258)
- CD40 (CD40 molecule)
- EHD2 (EH domain containing 2)
- ANGEL2 (angel homolog 2)
- CHL1 (cell adhesion molecule L1 like)
- OR10J1 (olfactory receptor family 10 subfamily J member 1)
- IDUA (alpha-L-iduronidase)
- DSP (desmoplakin)
- CEP97 (centrosomal protein 97)
- PTMA (prothymosin alpha)
- IGHM (immunoglobulin heavy constant mu)
- ELK4 (ETS transcription factor ELK4)
- EDNRA (endothelin receptor type A)
- TMT1A (thiol methyltransferase 1A)
- CASQ2 (calsequestrin 2)
- CDC27 (cell division cycle 27)
- PPP2R5D (protein phosphatase 2 regulatory subunit B'delta)

Set: CPC006 T3M10 6H-BRD-K25737009-40.0
